Organism: Homo sapiens
Source: Enrichr library LINCS L1000 Chem Pert
Set type: genes differentially expressed after treatment with a drug or compound
Resource: https://clue.io/

Up-regulated or higher (73):
ABCA5, ABCA6, ADA, ADARB1, ADCYAP1, ADH5, AKR1C3, ALPG, ANGEL2, AP1S1, ATF2, ATP6V0E1, ATXN2L, BATF, BHLHE40, BMP3, CAPRIN1, CARD10, CCDC144A, CDC20, CEP68, CFH, CIZ1, CLEC16A, CLN8,
CLTA, CLU, CNDP2, DECR2, DPM2, DPT, DSG2, DUSP22, ENSA, ERVMER34-1, ETV2, FBXO24, FGFR4, FIS1, FOXN3, FRMPD4, GAPDH, HNRNPH2, ID4, IDUA, IFT122, IMPG1, INVS, ISYNA1, KBTBD11,
KDR, L1CAM, LMO4, LSM14A, MARS1, MIA2, MSH6, NALF2, NAXD, NRF1, PECR, PLS1, PRPF18, PSORS1C2, PTMA, PTPRO, RNF34, SIGLEC8, SPICE1, SRCAP, TATDN2, ULK2, ZNF821

Down-regulated or lower (25):
- ALDH6A1 (aldehyde dehydrogenase 6 family member A1)
- ALOX12 (arachidonate 12-lipoxygenase, 12S type)
- ASGR1 (asialoglycoprotein receptor 1)
- ATP2B2 (ATPase plasma membrane Ca2+ transporting 2)
- BTC (betacellulin)
- CAPRIN2 (caprin family member 2)
- COASY (Coenzyme A synthase)
- COL6A1 (collagen type VI alpha 1 chain)
- DAXX (death domain associated protein)
- DUSP4 (dual specificity phosphatase 4)
- DYNLL1 (dynein light chain LC8-type 1)
- EIF4EBP1 (eukaryotic translation initiation factor 4E binding protein 1)
- ESS2 (ess-2 spliceosome associated protein)
- FBRS (fibrosin)
- FERMT2 (FERM domain containing kindlin 2)
- GFI1B (growth factor independent 1B transcriptional repressor)
- GMIP (GEM interacting protein)
- GUCY1A2 (guanylate cyclase 1 soluble subunit alpha 2)
- INPP1 (inositol polyphosphate-1-phosphatase)
- RPS6 (ribosomal protein S6)
- STAT5B (signal transducer and activator of transcription 5B)
- TFDP1 (transcription factor Dp-1)
- TGFBR2 (transforming growth factor beta receptor 2)
- TUBB6 (tubulin beta 6 class V)
- UFM1 (ubiquitin fold modifier 1)

Set: CPC019 MCF7 24H-BRD-K74486276-10.0
